Organism: Mus musculus
Source: Enrichr library RNAseq Automatic GEO Signatures Mouse
Set type: genes differentially expressed between conditions of a GEO RNA-seq study

Up-regulated or higher (250):
2510009E07Rik, 2810459M11Rik, Abca1, Abtb2, Acot1, Acss1, Adamts15, Adgrv1, Adhfe1, Agtrap, Akr1c13, Angptl1, Ank2, Ankrd6, Apela, Arhgap18, Asb4, Ascl1, Asrgl1, AW011738, B3galt2, BC049730, Bcan, Bcas1, Bfsp2,
Bmal1, Bmper, Btg2, Bub3, C1ql1, Calcr, Cbln2, Ccdc136, Ccdc7a, Cckar, Ccr1, Cdc42se2, Cdh7, Cdkn1a, Chodl, Chrm4, Chrna4, Chst3, Cibar2, Cnpy1, Cplx2, Crb1, Ctxnd1, Cygb, Dach2,
Dbpht2, Dcaf17, Dipk1c, Dkk1, Dlk1, Dll1, Dmrtb1, Dnai2, Dyrk3, Edar, Ednrb, Eepd1, Efhd2, Egfr, Eml5, Enox2, Entrep1, Ephx3, Esrrg, Eva1c, Evx2, F10, F3, Far2, Fastkd1,
Fbxo44, Fgfr2, Fhad1, Fibcd1, Fli1, Flnc, Fn3k, FUT10, Gadd45g, Gbx2, Rgs16, Gjd2, Glis3, Gm21985, Gm973, Gnrh1, Gpc4, Gpr156, Gpr17, Gsx1, Gsx2, Hdac9, Hepacam2, Hes5, Hes6,
Hexb, Hmx2, Hrh3, Id4, Ifih1, Igdcc4, Inhbb, Inppl1, Insm1, Irx2, Isl1, Itga7, Itm2c, Jag1, Jam3, Kcnh7, Kcnj10, Kcnk10, Khdrbs3, Klf15, Klhdc8b, Klhl1, Klhl14, Klhl35, Lair1,
Lama2, Lgi4, Lhx2, Lhx9, Lima1, Lingo4, Lratd1, Lrig1, Lrrc1, Lrrn1, Lyz2, Mapkapk2, Ebf3, Metap1d, Mfng, Mkrn3, Mlc1, Mmp15, Ms4a6b, Msx3, Mycl, Nap1l5, Ncald, Ndrg2, Nek7,
Nim1k, Npnt, Npy, Nr2f1, Ntm, Ntn4, Nuak2, Nwd1, Otp, Otx2, Pak3, Pax5, Pax7, Pcp4, Pcsk2, Pde1b, Pdgfra, Pdpn, Peg10, Peg12, Pepd, Pgpep1, Phldb2, Pip5k1b, Plac9,
Plce1, Plcxd2, Pmch, Pon2, Pon3, Pou6f2, Ppp1r17, Pptc7, Prdm16, Prokr1, Prox1, Ptprg, Ptx3, Rab17, Rasa4, Rflna, Rfx4, Rgs8, Rhbdl3, Rin2, Rlbp1, Robo3, Rorb, Rreb1, S100a1,
Sall3, Sardh, Cd36, Sema3e, Sertad4b, Sfrp4, Shisa3, Slco1a6, Slit2, Smox, Sox21, Sox9, Sp100, Spry1, Spsb4, St18, St8sia4, Stat4, Stom, Stxbp5l, Syt13, Sytl5, Tacr1, Tal2, Tfap2b,
Thsd4, Thsd7b, Tmcc3, Tmem255a, Tox, Tspan11, Ttc22, Ttc23, Ttyh1, Ube2ql1, Ugt1a6b, Ulk4, Unc5c, Upp1, Veph1, Vit, Vwc2, Vwc2l, Wnt5b, Ypel2, Zbtb20, Zeb1, Zhx2, Zic4, Zmat4

Down-regulated or lower (250):
2810047C21Rik1 A930017M01Rik Abracl Ackr3 Adamts5 Adarb2 Adora2a Aldh1a3 Angpt1 Ano3 Arl4d Arrdc4 Arx Avpr1a Bach2 Bcl11a Bglap Brinp2 Cacna2d3 Cacnb4 Cadps2 Calb1 Camkv Carmil1 Cbfa2t3
Ccdc141 Ccser1 Cdca7 Cdk14 Cdk19 Cemip Chn2 Cntnap3 Cntnap5c Col4a4 Cps1 Crabp1 Csrnp3 Cttnbp2 Ctxn3 Cwc22 Cxcl14 Cyp26b1 Dcbld1 Dcbld2 Ddx4 Depdc7 Dgkg Dipk2a Dlc1
Dlx1 Dlx2 Dlx5 Dlx6 Dnah11 Dock5 Dph7 Dpp10 Drd1 Dync1i1 Ebf1 Ecel1 Edaradd Efcab6 Elfn1 Elmo1 Emp2 Enox1 Epha5 Erbb4 Etv1 Etv5 Fam135b Fam222a Fbn2
Fgf14 Flrt2 Fosl2 Foxp1 Frat1 Frmd6 Fsd2 Gad1 Gad2 Galntl6 Gbx1 Gcnt2 Gm13230 Gm13233 Gm13889 Gm14418 Gm20768 Gm8172 Gmpr Gnal Gng7 Gpr151 Gpr88 Gprin3 Gria1
Grik1 Grik3 Grm4 Grm5 Gucy1a1 Gucy1b1 Has3 Helt Hhip Hs6st2 Htr1b Htr3a Htr7 Inhba Kcnc2 Kcnd3 Kcnh1 Kcnh3 Kcns2 Kctd12 Klhl13 Klhl29 Krt73 Ksr1 Lama3
Lgi2 Lhx6 Lhx8 Lmo3 Lrfn2 Lypd1 Maf Mafb Malrd1 Map3k1 Matn2 Med12l Mef2c Meis2 Mgat4c Mgat5 Mme Pfn2 Mpped1 Mpped2 Msantd1 Myo3a Nav1 Nav3 Neb
Nhs Myc Npas1 Npff Npy2r Nr5a2 Nrxn3 Ntrk3 Nudt4 Nxph1 Nxph2 Oprk1 Oprm1 Pcsk1 Pde3a Pdk3 Penk Plcz1 Plekhh2 Plxna2 Pou3f4 Ppm1j Ppp1r16b Prdm1 Prdm13
Prkcq Rai2 Rara Rarb Rbp1 Rell1 Rffl Rimkla Robo2 Rpp25 Rpsa-ps10 Runx1t1 Rxrg S100a10 Satb1 Scgn Scn10a Scn1a Sema3a Sestd1 Sh3rf1 Shisa9 Shroom2 Shtn1 Slc18a2
Slc25a13 Slc32a1 Slc6a8 Slco5a1 Smarca5-ps Smoc1 Sntg1 Sowaha Sp8 Spock3 Stac2 Stk32c Stra6 Stra6l Syndig1 Syne3 Syt6 Tac1 Tafa3 Tafa4 Tcerg1l Tcim Tdrd1 Tekt5 Tgfb3
Th Thbs1 Tle5 Tmem117 Tmem268 Tmem47 Tmtc2 Tox2 Tpgs2 Trpc4 Trpc7 Tspan9 Ttc39c Vav3 Vax1 Vstm2a Wls Wnt5a Wnt7a Zbtb16 Zdhhc2 Zeb2 Zfp503 Zfp804a Zswim6

Gene set: Dlx-Orchestrated Circuits Forebrain Gabaergic GSE124936 1
Study: GSE124936
